Organism: Homo sapiens
Source: Enrichr library LINCS L1000 Chem Pert
Set type: genes differentially expressed after treatment with a drug or compound
Resource: https://clue.io/

Up-regulated or higher (110):
PIGF, EDA, C1orf54, CCL25, ADCYAP1, DPY19L1, RAD50, DHRS7, ATP2B2, KIAA0753, EPHA3, EI24, CYB561, H2BC4, OPHN1, CR2, FBXO11, BMP3, FAM53C, ARF6, CHN2, ATP6V1C1, TNFRSF25, BUB1, CCND2,
JAG1, ELAC2, CARMIL1, GPR107, CD47, ADCY9, MTMR7, ATXN10, ODR4, CACNG4, APEH, CACNG5, PWP1, BCL10, FOXF1, FZD3, TAF1A, DDX3X, ZXDB, BNC2, MAP2K2, CACNA1D, FAIM, BHLHE40, FBXO9,
ZNHIT2, ASF1B, CLPX, NBR1, GRIN2A, RASGRF1, EHD2, CHRNG, ATP2B1, CFH, SYK, SOX11, COL1A1, VGLL4, NPRL3, IFNA2, TRIM13, MEIS3P1, SMNDC1, CFP, ZWINT, CPS1, H3C8, LSM14A, GTPBP1,
CDC20, EIF4E, ARF3, BAHCC1, OPCML, AGO2, ZNF783, APPBP2, TOR1AIP1, ARID5B, REG1CP, CCR9, FZD1, ZNHIT6, AMDHD2, LAP3, NRG1, PNP, ADH5, CXCR3, ATP6V0A2, CCR3, ZXDC, H2BC8, DLEC1,
RASL12, HAVCR1, GREM2, NOTCH1, RHO, NCR3, MT1G, BOP1, POU5F1P4, THY1

Down-regulated or lower (51):
AHNAK ANO10 AOAH APOBEC1 ARL1 ARTN ASGR2 ATP6V0A2 BDH1 CADM4 CAPNS1 CD320 CDC23 CNOT4 COL4A3 COPB2 CPOX CTSE CYP1A1 DEPDC5 DNAJC1 DNAJC4 EED ELSPBP1 GPC4
HADHB HOXA11 HYOU1 ICAM3 IDS IL17RC IMPG2 ITPR2 JMJD7 LIPA MELK MEST NUBP2 NUSAP1 PIP4K2C PRB1 PRPF4 RAI14 RETREG1 SESN1 SINHCAF TAPBPL TFDP1 TIMM9 USP22
ZSCAN32

Gene list: CPC013 MCF7 6H-BRD-U68942961-10.0
